# SLC16A4

Organism: Homo sapiens
Source: Enrichr library LINCS L1000 CRISPR KO Consensus Sigs
Set type: genes differentially expressed after knockdown, knockout, mutation or overexpression of the named gene
Resource: https://maayanlab.cloud/sigcom-lincs/#/Download

Up-regulated or higher (244):
CLC, DUT, NUP93, PCDH17, PRIM1, CSPG5, CDO1, DCXR, SNRPG, SRPX, NTS, CRELD2, TMEM204, SYNE2, PAN2, GREM1, NR3C2, UGT2B15, FANCG, POLE2, HBB, SORBS3, SPARCL1, PRR11, KIF14,
CDCA4, CDC20, SPINK1, RNASEH2A, A2M, CLDN5, KIF20A, ARL6IP1, ATP5PD, TUBB2B, MCM5, HEY1, ADH1C, NES, CFH, SLC25A15, SORBS1, AKAP12, SELENOW, SPARC, EIF4EBP1, SYNM, RGS5, LRP4, MT1M,
ITM2A, NPY1R, SCG5, FRZB, MUC2, FEZ1, TMEM176B, FOXM1, ID1, CEACAM5, REX1BD, CPS1, MT1E, SLC4A4, FADS2, HELLS, NLGN4X, ARHGAP15, RPA3, SNRNP40, AQP1, LEPR, MT1F, TFPI, DPY19L1,
VDAC3, GINS2, ADIRF, PTPRN2, PCM1, RNASE1, ALDH1A1, ACSL5, DEFA5, PRDX2, UGT2B17, ATP5MC2, PMP2, GAPDH, RPS4Y1, PKIA, LPL, SCD, PIR, HNRNPM, MT2A, BRCA1, TFF3, MAGEA6, MTUS1,
ICAM2, MT1X, MAGEA3, DDIT4, ADGRL4, BEX1, FCGBP, CPT1A, PAPSS2, PLAC8, NCAPD3, FABP1, SLC26A2, MMP1, NUP85, GNE, JADE2, PRKDC, LMNB1, LAMA4, ACACB, SUV39H1, ABCA8, SCG3, GATM,
PSRC1, HAUS2, OLFM1, FABP4, KCNE4, NCAN, CDH19, CDC7, PHGDH, PRC1, SPINK4, EMP2, MMP3, ATP1A2, BARD1, LIG1, KLRB1, HADH, NTRK2, ARHGEF40, PBK, CRK, SFPQ, CNOT7, B4GAT1,
NPTX2, LSM5, OIP5, PLK1, APOD, SEMA5A, HNRNPA2B1, GTSE1, PAFAH1B3, SCG2, SRGN, DEFA6, TRIM9, REG1B, IMPA2, IMPDH2, CYTL1, MSANTD2, STT3A, HMGB2, FADS1, NFIB, SF3A3, RAPGEF5, S1PR1,
ERLIN2, PCGF2, RPL13, PCSK1, MYH11, ELOVL6, CIRBP, KRT20, CXCL14, ISYNA1, LYZ, GUSB, APOC1, PLA2G2A, PROS1, CDKN2C, INSIG1, EI24, THYN1, MAGEA12, CHL1, MTHFD1, SOBP, FBXW12, KIF18B,
ZNF721, RFC5, COLEC12, ATP8B1, CNR1, S100B, CD40, CBR3, GPM6B, CCNF, FSTL1, CD93, ROBO1, SCRG1, VWF, CPE, MT1H, DPYSL3, FOXF1, HMG20B, ZNF160, ALDOC, CNOT9, ZBTB20, CXCL12,
AKR7A2, FASN, ACD, MSX1, NSD2, MT1G, DTYMK, RELN, GLOD4, NCAPG2, MT1HL1, SATB2, CLCA1, TIMP4, TCF7, PTTG1, PTPRZ1, HMGB1, FANCI

Down-regulated or lower (243):
TMEM45A, SLC31A2, NCK1, ATF3, GAB2, ADA, SERPINH1, GALNT3, ZBED2, EHF, DSP, TNFRSF12A, LGALS3, GABRP, SLC2A1, OPTN, IL32, CAP2, CDS1, SEMA3C, FIS1, RSAD2, VAMP7, CDKN1A, CFB,
CITED2, SERPINB7, DUSP14, SLC38A1, LOX, KRT81, RAP2C, VAMP8, DRAM1, LGALS2, YPEL5, MFAP5, FLNA, HSPH1, SLC34A2, RNF167, TBC1D9, ANTXR1, DUSP4, ARL8B, TPST2, SCEL, SIK1, ATP6V1D, HLA-DQA1,
CTSH, ARHGEF3, EMX2, PEA15, KRT23, CAPG, CRISP3, STK26, MYOF, IDO1, KLF4, ENC1, ARL6IP5, GRN, GMPR, POLD4, PTK2B, VLDLR, OSBPL10, AMOTL2, LAMB3, WFDC2, KRT17, DNMT3A, MAP7,
GPX3, PRSS8, EPS8L2, TPD52L1, CDK18, ANXA4, CXCL10, SPTSSA, HSPA1A, SOX4, GPR87, AZGP1, ROGDI, GPRC5A, NEU1, BIK, ITGAM, PRSS23, CSTA, ATP6V1G1, SLC25A46, STAM, FOSB, DEPTOR, CLCA2,
AUTS2, GLRX, TMPRSS2, MMP7, SERPINB2, MET, ARMCX3, IL18, FNDC3B, CD55, KYNU, IFRD1, PTK2, GDE1, MVP, CTSV, SIRT3, LTF, TRIM22, PHACTR2, SLC12A8, TIGAR, PSAP, EPCAM, PERP,
HACD1, PFKP, ISG15, COL4A5, SLC6A14, SPINT1, SRCAP, NPC2, MEIS1, TFEC, FHOD3, SLC25A36, PPL, TIMM9, SGMS1, CD9, TNFSF10, SMPDL3A, PGGHG, OPN3, CXCL11, CLIC3, CLDN4, ZNF195, GADD45A,
ZMAT3, KLK10, HPN, SPAG1, YBX3, HERC6, EREG, PMAIP1, RNF7, PDZK1IP1, FOSL2, PPP1R15A, KRT16, GLS, FHL2, CDH3, DDA1, ANXA3, DHRS7, STC2, CCNG2, ERBB4, KRT7, DNAJA1, RIPK4,
CD46, KIN, SVIL, RHCG, CORO1C, RRAS2, SH3GLB2, STK38L, RAB11FIP1, AMIGO2, SPINT2, BBOX1, PYCARD, TUFT1, FOLR1, VNN1, ADAM10, ZNF185, PLAAT3, AMDHD2, PLK2, SH3YL1, SCPEP1, PCP4, WT1,
KRT14, CCN3, CCNB1IP1, CDH1, TES, RASGRP1, RND3, RGS4, TIPARP, TPM4, FRY, CYP1B1, ADM, ITPR1, NMD3, TNIP1, SAMD9, ZFP36, IRF7, SINHCAF, KLK11, SLPI, TACSTD2, PHLDA2, FXYD2,
NUPR1, SULT1C2, RIT1, CXCL13, SGK1, AK1, FCN1, VTCN1, ATP6V0E1, DEFB1, RAB25, CST6, PTP4A1, SLC14A1, ESRP1, AIM2, EYA2, TPM1
